Set: AE-05-GR23_1uM
Species: Homo sapiens
Database: Harmonizome dataset NIBR DRUG-seq U2OS MoA Box Gene Expression Profiles
Description: Dose=1uM, Gnf-5, Inhibitors of Signal Transduction Pathways;Bcr-Abl Kinase Inhibitors targeting ABL1, BCR, ABL2 (Novartis, 44129660)
Link: https://pubchem.ncbi.nlm.nih.gov/compound/44129660
Set type: drug perturbation
Association: gene-drug perturbation associations by differential expression of gene following drug perturbation
Measurement: gene expression by RNA-seq

Decreased expression (1):
- PDCL (phosducin like)
